Set: Azathioprine-20 mg/kg in Corn Oil-Rat-Bone marrow-0.25d
Species: Rattus norvegicus
Database: Enrichr library DrugMatrix
Set type: genes differentially expressed in rat or human cells and tissues after a compound
Resource: https://ntp.niehs.nih.gov/drugmatrix/

Up-regulated or higher (303):
Acsl4, Myadm, Dnpep, Hp, Mmp9, Lsm5, Cdc42, Atp6v1a, Git2, Ap1s2, H1f0, Kel, Hck, Tnfsf12, Lrg1, Ostf1, Gss, S100a4, Golga7, Mvd, Pcsk7, Sms, Cd74, Txnip, Gstp1,
Col9a2, Isca1, Glmp, Dynll1, Churc1, Apoa5, Cln6, Copz1, Mbd3, Tmem176a, Id3, Atp6v0b, ARD1, Mob1a, Tle5, Nme1, Lamtor1, Tbca, Agpat1, Psma4, Cpne3, Arrdc1, Spp1, Usp3, Pik3cd,
Rpl39, Rpl21, Pth2r, Sirt7, Chd3, Med25, Tyrobp, Rassf5, Skap2, Ctss, Ddx27, Hmox1, Tor1a, Cd37, Mknk1, Pitpnm1, Apoa1, Cyb5a, RT1-Da, Rab4b, Orm1, Fos, Id2, Capg, Hdgfl2,
Pcsk6, Lyz2, Samm50, Col10a1, Pycard, Manbal, Setd1a, Tpsb2, Akr1a1, Cmc1, Nsa2, Sf3b2, Smad5, S100a9, Rps15, Gpsm3, Gar1, Ndufb8, Hacd2, Tomm22, Brd2, Atp5mc3, Anpep, C1qa, Pgam1,
Col6a3, Emc6, Rhoc, Usf2, Cope, Mif, Tram1, Pnrc2, Kifc1, Hemgn, Erp29, Pkib, Rpl12, Anapc15, Psmb3, Ndufa5, Acp5, Rcn3, Gpc1, Mxd3, Ubqln4, Adgre5, Zfp414, Nkg7, Gripap1,
Srrm1, Pcyt1a, Psmb10, Polr1h, Rai14, Fcna, Lsp1, Usp5, Larp7, Mrps25, Tmem134, Fip1l1, Il16, LOC100912041, Arl5c, Mrpl10, Sdhb, Sumo3, Rpl35a, Prkd3, Gda, Col1a1, Lcn2, Sft2d1, Mpp1,
Arap1, Rgr, Lyar, Pmvk, Gusb, Col4a1, Cd47, Flna, Psme4, Tgfbr1, RT1-DMb, Vps29, Tcea3, Nsun2, Odc1, Gadd45a, Baz1b, Cyb561a3, Ppp1r18, Fcf1, Pcolce, Acta2, Tmpo, Laptm5, Alox5ap,
Tnc, Dctpp1, Asic3, Fcnb, Ucp2, Tmed10, Rpl6, Ccdc12, Kif15, Son, Brpf1, Gnb1, Hip1r, Serp1, Papss1, Cebpd, Bnip3l, Npc2, Cbx5, Spc24, Ier2, Plac8, Lbr, Clta, Cox14,
Comp, Psme1, Tor1aip1, Alox15, Folr1, Bri3, Ttn, Apoe, Polr2i, Puf60, Aif1, Cd53, Coq7, Ptp4a3, Psmc4, Prc1, Snw1, Vim, Fkbp1a, Cmtm7, Klf6, Fth1, Sdf2l1, Septin1, Plbd1,
Bsg, Lcp1, Tnip1, Khk, Sert1, Jun, Map2k5, Phospho1, Rapsn, Creg1, Rheb, Ubl3, Coxfa4l3, Urah, Ptpn6, Ctdsp1, Slpi, RGD1563521, Chst12, Cd14, Smpdl3a, Map4k2, Coro1b, C1qbp, Rhog,
Hcfc1r1, G6pd, Polr2g, Prelid1, Rbm22, Eif4a1, Srd5a3, Tcof1, Gpx3, Plod2, Pgghg, Ypel3, Tmem50a, Ybx1, Hspa8, Acsl6, Ccr5, Psmd13, Pgls, Rtl8a, Rnpep, Pcna, Cnpy3, Rnf10, Cd302,
Trappc2l, Btg2, Sparc, Dennd4b, Col5a1, Cavin3, Tmem256, Atp6ap2, Cotl1, Arhgdib, Nedd8, Gtf3c1, LOC685548, Ndufb10, Cndp1, Smco4, Kntc1, Rmnd5a, Msrb1, Utp3, Bud23, Isca2, Syk, Ibsp, Bloc1s2,
Spcs3, Kansl2, Adam15

Down-regulated or lower (297):
Abcb10, Abtb1, Acyp1, Adora3, Auh, Ahcy, Akap17a, Akt1, Alad, Alas2, Als2cl, Ankrd13c, Anp32e, Anxa1, Arhgap11a, Arl6ip5, Atp5f1a, Atp5f1c, Atp5mc1, Atp5mf, Bcas2, Bpgm, Brox, Btf3, C17h6orf62-ps1,
C1qb, C1qc, Ca2, Calm2, Capn15, Cavin2, Cbln2, Ccl6, Ccna2, Ccni, Cd36, Cd48, Cd63, Cdc25b, Cdc50a, Cdca4, Cdh1, Cdkn2c, Cdr2, Ceacam9, Cept1, Cfl1, Chchd3, Cltc, Cnot8,
Cox7b, Cpeb4, Cs, Ctbp1, Cxcl12, Cyp1a1, Dapk1, Dazap1, Dek, Derl1, Dnajc8, Dnajc9, Dnase1l3, Dnmt1, Dohh, Dot1l, Dstn, Dusp2, Dusp7, Eef1e1, Eif2s2, Eif3a, Eif5, Eif5b-ps1, Emb,
F5, Faap24, Fam111a, Fam117a, Fam174a, Fbxw5, Fech, Fem1b, Fen1, Fermt3, Fgl2, Fhl1, Gatad1, Gch1, Gclc, Gclm, Gdi2, Ghdc, Glod5, Glul, Gmfg, Gpha2, Gspt1, Gsta2, Guk1,
H2ax, H2az2, Haus4, Hectd1, Hk1, Hmbs, Hmga2, Hmgb2, Hmgn1, Hnrnpa1, Hnrnpf, Hnrnpk, Hnrnpm, Hp1bp3, Hprt1, Hrg, Hspa5, Igfbp5, Immt, Incenp, Inhbe, Inpp5b, Iqgap3, Irak1, Irf7,
Jchain, Katnbl1, Kcna2, Kmt5a, Lage3, Ldha, Ldhal1, Lgals3bp, Lig4, LOC120102456, LOC366772, Ltap1, Mcm5, Mdh2, Med24, Memo1, Mgst1, Mier1, Minpp1, Mki67, Mkrn1, Mmp14, Mmp2, Mpst, Mrfap1,
Mrpl53, Mrps35, Mrps5, Mthfd2, Mtmr2, Myh9, Nap1l4, Ncapd2, Ndel1, Nedd4l, Nfe2, Nlgn2, Nmnat3, Nop53, Npm1, Nptxr, Npy, Nudt4, Nup107, Nxt1, Ogt, P4hb, Pabir1, Pacc1, Pcbp1,
Pck2, Pdia3, Pecr, Pgk1, Plcl2, Popdc2, Ppif, Ppp1cb, Ppp1r9b, Ppp4r3a, Prdx2, Prg2, Prpf38b, Prph, Psma2, Psma5, Psmd3, Ptpn11, Pts, Rab27a, Rab6a, Rab8b, Rack1, Rad23b, Raly,
Ran, Ranbp9, Rb1, Rbbp7, Rbm3, Rbm39, Rbm8a, Rbpms2, Rfc3, Rfwd3, RGD1561181, RGD1564906, Rita1, Rmi1, Rnf19a, Rpia, Rpl10, Rpl23, Rpl32, Rps10, Rps11, Rps17, Rps19, Rps20, Rps5,
Rps6, Rps8, Rpsa, Rrm1, Rrp7a, Rsad2, Scn4a, Sdcbp, Sdhd, Sec11a, Secisbp2l, Selenof, Septin5, Serf2, Serpini2, Sertad2, Sfpq, Slc30a9, Slc7a12, Sltm, Snx5, Sod1, Sptbn1, Srgn, Srsf11,
Ssx2ip, Stmn1, Tacc3, Tacr1, Tagln2, Tardbp, Tbce, Tfrc, Thada, Tk1, Tln1, Tln2, Tmcc2, Tmed2, Tmem14c, Tollip, Top1, Tpm4, Trak2, Trir, Tsc22d1, Ttyh3, Tuba1b, Tubb4b, Tubb5,
Txn1, Ube2b, Ube2j2, Uhrf2, Urod, Uso1, Usp1, Usp14, Usp32, Usp7, Vdac3, Vps51, Vwf, Wapl, Wdr1, Xpo1, Xpo7, Ybx3, Ypel4, Ywhah, Zc3h15-ps3, Zfyve21
